# BRD-K44432556_VU0418946-2_MCF7_6.0_h_10.0_um

Organism: Homo sapiens
Source: Harmonizome dataset LINCS L1000 CMAP Signatures of Differentially Expressed Genes for Small Molecules
Set type: small molecule perturbation
Association: gene-small molecule associations by differential expression of gene following small molecule perturbation
Measurement: gene expression by L1000 assay

Increased expression (79):
SMYD3, AK4, N4BP2L2, DDIT3, ALDOC, LEFTY1, CADM1, KRT23, TF, BHLHE40, CBS, DDIT4, NUPR1, STC2, SARS1, PGK1, AREG, VEGFA, IGFBP3, 1060P11.3, P4HA1, PPP1R3C, NFIL3, ENPP1, CKB,
SESN1, NDRG1, ATF3, MXI1, DHRS2, TFF3, TSC22D3, DPYSL2, C4BPA, BNIP3, COL11A1, SPAG4, DARS1, LOX, FOSB, IER3, GADD45B, PHGDH, HK2, ASNS, SPINK1, CD55, IL1R2, ADM, LMO3,
BLCAP, RBPJ, HILPDA, MFAP5, ENO1, PGM1, PROM1, KDM3A, HERPUD1, IFI27, IGFBP5, PLOD2, CXCL8, PFKFB3, COL9A3, ZW10, ORM1, TXNIP, NBPF10, FOS, FAM162A, CSRP2, SCD, BNIP3L, EGLN3,
SLC2A1, HEPH, ENO2, CA9

Decreased expression (41):
TFAP2A, TBX2, GATA2, ENC1, SYNCRIP, CHL1, CLU, KRT13, DNAJA1, AURKA, H2BC12, SMC4, COCH, ATF5, CD9, DEGS1, CENPE, TRIB2, WSB2, RARRES1, ASPM, DOCK10, MAF, TOR1A, PLCL1,
LYPD3, AKAP12, NTS, CEP55, COL3A1, ENPP2, CDH2, PLA2G7, AQP3, CDH6, CCNF, ANPEP, WT1, UBE3C, CD52, BPHL
